Gene list: PTN
Organism: Homo sapiens
Source: Harmonizome dataset CM4AI KOLF21J CRISPRi Gene Perturbation Atlas
Set type: gene perturbation
Association: gene-gene perturbation associations by differential expression of gene A following perturbation of gene B
Measurement: gene expression by RNA-seq
pleiotrophin.  (NCBI Entrez Gene Database, 5764)

Increased expression (251):
HBA2, PRODH2, RIMBP2, CCNB3, MYBPC3, DRICH1, CCDC68, GJB3, UCP1, KCNJ9, CD300A, OLIG1, NOL3, PRICKLE4, IGFL3, P2RY6, MS4A6E, GJA5, PLEKHG7, CCKAR, SLC6A18, INHBC, TXLNB, SLC6A3, NPAP1,
CHRNG, CTRC, GABRA1, GABRA4, SPMIP11, LONRF2, TMCO5A, B3GNT8, PTGS2, MYO1A, CLCN1, CPLX3, HMX3, TPPP, LOC105378220, NWD2, RLN1, KCNE1, SSTR3, TNFSF13, PBOV1, HCRTR2, SP7, ADGB, FSCN2,
TMEM72, TNS4, LCN10, SPNS2, UMODL1, NWD1, SPEM3, CCDC187, NIBAN3, ANGPTL8, CCDC9B, PNMA8B, EIF2S3B, HDGFL2, GNGT2, GIPC3, GBP6, C3AR1, TRPC7, TAFA3, SOFU1, STRIT1, LINC02268, LRRC8C-DT, CPNE8-AS1,
REELD1, TMDD1, H3C3, TMEM272, IQCN, SEPTIN12, DEFB131B, GARIN1A, OR2T8, C9orf43, ZIC4, CXCL16, MSX2, CATSPER3, LDHAL6B, NXPE1, IRF8, PRB3, KLHL33, ZNF436, CPED1, FPR2, CACNA1S, SCRT2, FCMR,
KCND3, TBX10, CSAG3, MS4A5, PNPLA1, ARMC12, TACR2, EXOC3L1, NPFF, MC1R, IL5, PRB1, TRIM29, CST1, MAMDC4, ADORA3, HHLA2, QNG1, SCML4, RNASE12, WFDC6, FBP1, NPFFR1, KCNF1, CDC20B,
C18orf63, PDCD1, CMTM5, GBA3, HS3ST6, LRRC32, KLHL1, EBF2, TMEM132D, ABCG8, OR56A1, OR56A4, MAB21L2, MAB21L1, BCL2L15, IGSF10, NMBR, KLHDC1, KCNA2, CLEC18B, CXorf58, SFTA2, VMO1, GOLGA8N, RIIAD1,
DLX5, DMRT1, CYS1, TRIM50, ENTPD3, SERPINA5, HRCT1, SLC31A2, ZNF843, CHRNA6, HK3, EPHA10, KCNV1, ANKRD62, FZD1, PADI1, MEIG1, TSKS, GRAP2, OTX1, IL33, FOXP3, FCGR3A, PF4V1, TMEM156,
RASGRF1, ZC2HC1B, SDSL, TSSK1B, DBH, NRGN, SLC51B, C5orf47, SGCG, TTC36, METTL21C, ACKR1, ACVRL1, DEFB134, SOST, LPAR5, NLRP9, SLC10A6, TMEM86A, POU5F1, TOR1A, ATXN1, HEY1, INHBE, RAP1B,
ELOVL1, SENP1, ACD, BLOC1S2, NOVA1, XPNPEP1, TESK2, NME9, NRSN1, PRELP, FLNB, PTPN5, SNRNP35, PAPLN, ELOVL6, DNAJB1, KRT7, VIPR1, KLF6, AASS, RMND5B, APOO, CLPTM1, LRPAP1, OTX2,
PGAP3, RP9, ABHD2, TK2, RREB1, RNF149, SNX18, RPL36AL, DLGAP1, SIX4, NAA80, EEF1AKMT2, HSP90AB1, CCZ1, TRIM25, RLF, LINGO1, MYCBP, VPS37C, TMTC2, MRPL48, DBF4, UTP14A, BAG1, KDR,
YEATS4

Decreased expression (115):
- TBC1D3L (TBC1 domain family member 3L)
- CCL2 (C-C motif chemokine ligand 2)
- MUC5B (mucin 5B, oligomeric mucus/gel-forming)
- GFAP (glial fibrillary acidic protein)
- FAM156A (family with sequence similarity 156 member A)
- CRYGB (crystallin gamma B)
- PGBD4 (piggyBac transposable element derived 4)
- RAPH1 (Ras association (RalGDS/AF-6) and pleckstrin homology domains 1)
- CLTRN (collectrin, amino acid transport regulator)
- SPON2 (spondin 2)
- TECTA (tectorin alpha)
- WAS (WASP actin nucleation promoting factor)
- IRX4 (iroquois homeobox 4)
- GALNT1 (polypeptide N-acetylgalactosaminyltransferase 1)
- NXPH3 (neurexophilin 3)
- TBC1D25 (TBC1 domain family member 25)
- DGAT2L6 (diacylglycerol O-acyltransferase 2 like 6)
- COLEC10 (collectin subfamily member 10)
- NEURL2 (neuralized E3 ubiquitin protein ligase 2)
- MLANA (melan-A)
- TUBA4B (tubulin alpha 4b)
- PTN (pleiotrophin)
- SBSN (suprabasin)
- PRR4 (proline rich 4)
- SLC9A2 (solute carrier family 9 member A2)
- GHRHR (growth hormone releasing hormone receptor)
- BRSK2 (BR serine/threonine kinase 2)
- HAPLN2 (hyaluronan and proteoglycan link protein 2)
- CD79B (CD79b molecule)
- KLHL31 (kelch like family member 31)
- ACOT6 (acyl-CoA thioesterase 6)
- ATP13A4 (ATPase 13A4)
- MAMSTR (MEF2 activating motif and SAP domain containing transcriptional regulator)
- CMTM2 (CKLF like MARVEL transmembrane domain containing 2)
- C17orf107 (chromosome 17 open reading frame 107)
- EXTL1 (exostosin like glycosyltransferase 1)
- SPEF1 (sperm flagellar and cilia associated 1)
- FBXO48 (F-box protein 48)
- KISS1 (KiSS-1 metastasis suppressor)
- TBXA2R (thromboxane A2 receptor)
- AQP4 (aquaporin 4)
- CBX8 (chromobox 8)
- CDH10 (cadherin 10)
- LAIR1 (leukocyte associated immunoglobulin like receptor 1)
- RBM20 (RNA binding motif protein 20)
- GTF2A1L (general transcription factor IIA subunit 1 like)
- CEBPA (CCAAT enhancer binding protein alpha)
- SYT3 (synaptotagmin 3)
- LRRIQ3 (leucine rich repeats and IQ motif containing 3)
- KLHL10 (kelch like family member 10)
- LDLRAD2 (low density lipoprotein receptor class A domain containing 2)
- SCUBE1 (signal peptide, CUB domain and EGF like domain containing 1)
- CERCAM (cerebral endothelial cell adhesion molecule)
- DNAL4 (dynein axonemal light chain 4)
- FAM8A1 (family with sequence similarity 8 member A1)
- KLHDC4 (kelch domain containing 4)
- CREB5 (cAMP responsive element binding protein 5)
- ADH5 (alcohol dehydrogenase 5 (class III), chi polypeptide)
- TTC33 (tetratricopeptide repeat domain 33)
- ZDHHC16 (zDHHC palmitoyltransferase 16)
- C18orf32 (chromosome 18 open reading frame 32)
- TBC1D14 (TBC1 domain family member 14)
- MRPS31 (mitochondrial ribosomal protein S31)
- IFT52 (intraflagellar transport 52)
- RERG (RAS like estrogen regulated growth inhibitor)
- EXD3 (exonuclease 3'-5' domain containing 3)
- PIK3R5 (phosphoinositide-3-kinase regulatory subunit 5)
- PCDHA4 (protocadherin alpha 4)
- CYP4Z1 (cytochrome P450 family 4 subfamily Z member 1)
- NRXN3 (neurexin 3)
- TBC1D7-LOC100130357 (TBC1D7-LOC100130357 readthrough)
- ZSWIM7 (zinc finger SWIM-type containing 7)
- DGKZ (diacylglycerol kinase zeta)
- SYVN1 (synoviolin 1)
- KCNN1 (potassium calcium-activated channel subfamily N member 1)
- HELZ2 (helicase with zinc finger 2)
- FBXL15 (F-box and leucine rich repeat protein 15)
- SRSF6 (serine and arginine rich splicing factor 6)
- SH2D5 (SH2 domain containing 5)
- EMILIN3 (elastin microfibril interfacer 3)
- SMN2 (survival of motor neuron 2, centromeric)
- CHEK2 (checkpoint kinase 2)
- YLPM1 (YLP motif containing 1)
- ZNF570 (zinc finger protein 570)
- NSD2 (nuclear receptor binding SET domain protein 2)
- DNAJC9 (DnaJ heat shock protein family (Hsp40) member C9)
- PAH (phenylalanine hydroxylase)
- BCL2L11 (BCL2 like 11)
- FAM162B (family with sequence similarity 162 member B)
- CHST2 (carbohydrate sulfotransferase 2)
- LHCGR (luteinizing hormone/choriogonadotropin receptor)
- GPATCH2L (G-patch domain containing 2 like)
- PPFIBP1 (PPFIB scaffold protein 1)
- PBX4 (PBX homeobox 4)
- MX2 (MX dynamin like GTPase 2)
- TSPO (translocator protein)
- STK40 (serine/threonine kinase 40)
- FAM32A (family with sequence similarity 32 member A)
- PRPF31 (pre-mRNA processing factor 31)
- PMF1 (polyamine modulated factor 1)
- TGS1 (trimethylguanosine synthase 1)
- MTBP (MDM2 binding protein)
- BICRA (BRD4 interacting chromatin remodeling complex associated protein)
- ARMCX5 (armadillo repeat containing X-linked 5)
- OBI1 (ORC ubiquitin ligase 1)
- NAA50 (N-alpha-acetyltransferase 50, NatE catalytic subunit)
- MYOCD (myocardin)
- LDLRAD3 (low density lipoprotein receptor class A domain containing 3)
- DEXI (Dexi homolog)
- IGDCC3 (immunoglobulin superfamily DCC subclass member 3)
- PEX11B (peroxisomal biogenesis factor 11 beta)
- TRIB2 (tribbles pseudokinase 2)
- ATP2C1 (ATPase secretory pathway Ca2+ transporting 1)
- TCF7 (transcription factor 7)
- NOP53 (NOP53 ribosome biogenesis factor)
